# Goserelin (acetate)_AsPC-1

Organism: Homo sapiens
Source: Harmonizome dataset Tahoe Therapeutics Tahoe 100M Perturbation Atlas
Set type: drug perturbation
Association: gene-drug perturbation associations by differential expression of gene following drug perturbation
Measurement: gene expression by RNA-seq

Goserelin (acetate) perturbation in AsPC-1 cell line (Tahoe Therapeutics)

Increased expression (100):
- ARPC1B (actin related protein 2/3 complex subunit 1B)
- AKAP12 (A-kinase anchoring protein 12)
- APLP2 (amyloid beta precursor like protein 2)
- HSPA8 (heat shock protein family A (Hsp70) member 8)
- RPS3 (ribosomal protein S3)
- HNRNPA2B1 (heterogeneous nuclear ribonucleoprotein A2/B1)
- HSP90AB1 (heat shock protein 90 alpha family class B member 1)
- ATP2B1 (ATPase plasma membrane Ca2+ transporting 1)
- PRRC2C (proline rich coiled-coil 2C)
- BCAR3 (BCAR3 adaptor protein, NSP family member)
- BCL2L1 (BCL2 like 1)
- KTN1 (kinectin 1)
- SAMD4A (sterile alpha motif domain containing 4A)
- RPS2 (ribosomal protein S2)
- ITGA6 (integrin subunit alpha 6)
- PTPN12 (protein tyrosine phosphatase non-receptor type 12)
- NDRG1 (N-myc downstream regulated 1)
- RPL37A (ribosomal protein L37a)
- DCBLD2 (discoidin, CUB and LCCL domain containing 2)
- PIP4K2A (phosphatidylinositol-5-phosphate 4-kinase type 2 alpha)
- RPS6 (ribosomal protein S6)
- MYH9 (myosin heavy chain 9)
- MT2A (metallothionein 2A)
- RBM25 (RNA binding motif protein 25)
- FMNL2 (formin like 2)
- PTPRF (protein tyrosine phosphatase receptor type F)
- HSP90AA1 (heat shock protein 90 alpha family class A member 1)
- GOLGA4 (golgin A4)
- MSN (moesin)
- CORO1C (coronin 1C)
- RPS21 (ribosomal protein S21)
- MYL6 (myosin light chain 6)
- CD44 (CD44 molecule (IN blood group))
- AREG (amphiregulin)
- NAP1L1 (nucleosome assembly protein 1 like 1)
- TMF1 (TATA element modulatory factor 1)
- PPP1R15A (protein phosphatase 1 regulatory subunit 15A)
- EIF4G2 (eukaryotic translation initiation factor 4 gamma 2)
- TPM3 (tropomyosin 3)
- NPM1 (nucleophosmin 1)
- ETS1 (ETS proto-oncogene 1, transcription factor)
- POTEF (POTE ankyrin domain family member F)
- RPS12 (ribosomal protein S12)
- SEPTIN9 (septin 9)
- TRIO (trio Rho guanine nucleotide exchange factor)
- KLF6 (KLF transcription factor 6)
- DSCAM (DS cell adhesion molecule)
- ZFP36L1 (ZFP36 like 1 zinc finger CCCH-type)
- EIF3A (eukaryotic translation initiation factor 3 subunit A)
- TAX1BP1 (Tax1 binding protein 1)
- RPS8 (ribosomal protein S8)
- SEMA3C (semaphorin 3C)
- ERBIN (erbb2 interacting protein)
- GLS2 (glutaminase 2)
- CTNNB1 (catenin beta 1)
- RPS19 (ribosomal protein S19)
- LUC7L3 (LUC7 like 3 pre-mRNA splicing factor)
- VMP1 (vacuole membrane protein 1)
- CDC42BPB (CDC42 binding protein kinase beta)
- RTN4 (reticulon 4)
- PSMA7 (proteasome 20S subunit alpha 7)
- CALM1 (calmodulin 1)
- RPL26 (ribosomal protein L26)
- WWC1 (WW and C2 domain containing 1)
- HNRNPH1 (heterogeneous nuclear ribonucleoprotein H1)
- CHST11 (carbohydrate sulfotransferase 11)
- AKAP9 (A-kinase anchoring protein 9)
- FTL (ferritin light chain)
- IPO7 (importin 7)
- CCNL1 (cyclin L1)
- AKAP13 (A-kinase anchoring protein 13)
- IRS2 (insulin receptor substrate 2)
- ASAP1 (ArfGAP with SH3 domain, ankyrin repeat and PH domain 1)
- LAMC2 (laminin subunit gamma 2)
- HIVEP2 (HIVEP zinc finger 2)
- PNN (pinin, desmosome associated protein)
- BRD2 (bromodomain containing 2)
- CAB39 (calcium binding protein 39)
- BTBD10 (BTB domain containing 10)
- PPIG (peptidylprolyl isomerase G)
- RBM39 (RNA binding motif protein 39)
- SET (SET nuclear proto-oncogene)
- ARHGAP29 (Rho GTPase activating protein 29)
- EIF5B (eukaryotic translation initiation factor 5B)
- RPL11 (ribosomal protein L11)
- S100A11 (S100 calcium binding protein A11)
- FOSL1 (FOS like 1, AP-1 transcription factor subunit)
- LAMA4 (laminin subunit alpha 4)
- TMED9 (transmembrane p24 trafficking protein 9)
- EIF4A2 (eukaryotic translation initiation factor 4A2)
- PCBP2 (poly(rC) binding protein 2)
- TJP1 (tight junction protein 1)
- BRD4 (bromodomain containing 4)
- PRPF40A (pre-mRNA processing factor 40A)
- RSRC2 (arginine and serine rich coiled-coil 2)
- KMT2E (lysine methyltransferase 2E (inactive))
- RNASE1 (ribonuclease A family member 1, pancreatic)
- SLC25A3 (solute carrier family 25 member 3)
- CBX3 (chromobox 3)
- RAPGEF2 (Rap guanine nucleotide exchange factor 2)

Decreased expression (100):
DHRS9 CD55 ARPC1A SMURF1 MUC17 FTH1 F3 IGFBP3 LMO7 BAIAP2L1 SLC35F3 TPT1 TXNRD1 EGFR DDX60L UBE2H MAML2 MXD1 FUT8 YWHAZ SP100 DIAPH2 GPRC5A SKAP2 CEACAM6
GAPDH ZSWIM6 ANTXR2 USP34 ITGB1 SEC31A KLK10 VCAN PTPRR KIRREL1 HMGA1 HSPA5 ERO1A GREB1L RABGAP1L AHNAK SVIL INPP4B NPSR1 TRRAP STK39 GNAS PRSS3 SEMA4B NCOA3
ANXA2 GNB1 PGK1 PDE4D NPC1 MBOAT2 GULP1 MARK3 CLMP TMBIM1 UBC CEACAM1 DDX60 GRB10 CD2AP BRIP1 FERMT1 GBE1 FA2H GFPT1 ARPC2 CD59 LOC112694756 BIRC6 ABHD3
FGD6 ATG16L1 SULF2 NBEAL1 SMNDC1 LPGAT1 MON2 COG5 HDLBP ANKIB1 RNF213 XYLT1 HYCC2 INPP5D AK1 PARP14 PLSCR1 HERC4 PIK3C2A RALY STAU1 CALU TPM4 CD164 ITPRID2
